Organism: Homo sapiens
Source: Harmonizome dataset Tahoe Therapeutics Tahoe 100M Perturbation Atlas
Set type: drug perturbation
Association: gene-drug perturbation associations by differential expression of gene following drug perturbation
Measurement: gene expression by RNA-seq

Increased expression (100):
HSP90B1, NAMPT, EFNA5, HIF1A, FNDC3B, TFPI, GPRC5A, RBM39, AKAP12, SMAD3, OGA, HSP90AB1, RBMS3, PRELID2, ITGB1, HIVEP2, SIPA1L1, CTNND1, OS9, HSPA5, PPFIBP1, MYH9, BACE2, CANX, HSPD1,
PRRC2C, RAB27B, FBXL13, BMAL2, NAV2, CD44, PDIA4, KDM2A, ARHGAP5, DOCK5, ADD3, NGLY1, RPL7, RB1CC1, ROCK1, DCBLD2, PELI1, DSCAM, AHR, IMMP2L, GPAT3, TMTC2, RASA2, RUNX1, DYNC1H1,
LMAN1, APLP2, HNRNPA1, NPC1, TRIO, FER, HNRNPA2B1, BIRC3, PRKCE, EXOC6B, BASP1, GALNT2, ELL2, KYNU, SLFN5, IL6ST, MIB1, SPRED1, UBR4, SERPINB9, SIK3, FAM20C, YEATS2, PCNX1, NIPBL,
TGM2, YBX1, PDIA3, COG5, KLF7, TAF1D, RARB, PJA2, STAT1, ZNRF1, AHNAK, AKAP9, B4GALT5, CEP250, TBC1D5, ACTR2, MYOF, METTL15, NEK7, CAB39, STK38L, PDE8A, KIAA1217, CXCL5, WDPCP

Decreased expression (100):
FN1 TMSB10 ITPR1 GAPDH LOX IGFBP3 CAMK1D MEF2A FTL NDRG1 PDE4D CDH13 ABCA1 EGR1 NRG1 PSD3 PHLDA1 P4HB VIM MTSS1 SYT1 ANKRD28 HMGA2 DPYD RABGEF1
MAML3 JARID2 TIMP1 SERPINE2 GNB1 ZFP36L1 GPC6 CYP1B1 RAB1A SCD ABL2 RAI14 RAB7A AADAC BCAT1 RPS6 LOC102724023 ENO2 ERO1A FBN1 ATP2B1 TMTC1 TGFB1 HM13 GREB1L
PTMA SEMA3A OXSR1 CDK14 ADAMTS6 CUX1 RPS19 RBPJ LTBP1 TIMP3 POTEF CA12 AKAP13 ARL4C CCDC88A NFATC2 RALA NCOR2 MAGI2 LRBA DDIT3 DNER MYADM LGALS3 STC1
NTN4 RND3 S100A10 ZMYND8 FOSB S100A6 AGAP1 RCOR1 PLIN2 COPA PAG1 CLMP NRCAM PITPNC1 IL1B ITGB3 PLEKHA5 RASAL2 ADAMTS12 SUPT3H SEC24A PRRX1 PRSS23 ARIH1 SEC31A

Gene set: Rifaximin_NCI-H1792
Rifaximin perturbation in NCI-H1792 cell line (Tahoe Therapeutics)
